Down-regulated Genes In Cortex Of 6 Mon HD Q175 Mice Vs Q20 PMID26900923
Mus musculus, Enrichr library HDSigDB Mouse 2021

Study: PMID:26900923
Set type: gene signatures collected for Huntington's disease research
Resource: https://www.hdinhd.org/

Genes (864):
Abhd13, Abhd3, Abi2, Abl2, Abr, Acat2, Acp1, Acsl6, Actr10, Acvr1, Acvr1c, Adam12, Adam23, Adam33, Adamts1, Adarb1, Adcy2, Adcy7, Adgrg6, Adgrl4, Adora2a, Agfg2, Agmat, Ahcyl1, Aifm3,
Ak8, Akap10, Akap11, Akap5, Alox12b, Amigo1, Angptl2, Ankk1, Ankrd29, Ankrd63, Ano3, Anp32b, Anp32e, Ap1g2, Ap1s1, Ap5m1, Apc, Apold1, Aqp1, Arc, Arf3, Arg2, Arhgap42, Arhgap5, Arhgef17,
Arhgef9, Arl5b, Arl6ip5, Armc1, Arpp19, Arpp21, Arr3, Arrdc3, Arsg, Asap1, Ash1l, Asrgl1, Astn2, Atf6, Atl2, Atp1a1, Atp1b1, Atp1b2, Atp2a2, Atp2b1, Atp2b2, Atp6v0e2, Atp8b2, Atxn7l3b, Avpi1,
B3galt1, B4galt1, Baalc, Bace2, Batf3, Bhlhe41, Birc6, Bmpr1a, Bnip5, Braf, Brk1, Brwd1, Btbd8, Bzw1, C1qtnf1, C2, C2cd4c, C3ar1, Cacna2d3, Cacnb4, Cacng3, Calm1, Calu, Camk2a, Camk2b,
Camk2n1, Camk4, Camkk2, Camta1, Cap1, Catip, Cbx3, Cbx5, Ccdc127, Ccdc134, Ccdc3, Ccdc73, Cckbr, Ccng1, Ccnyl1, Ccp110, Cd4, Cd81, Cd93, Cdc27, Cdc42ep3, Cdc42se2, Cdk16, Cdk17, Cdk19,
Cdk5r1, Cdk7, Cds1, Celf2, Cep76, Cfap206, Cfb, Cga, Chd4, Chgb, Chn1, Chrm3, Chrm4, Chrna10, Chrnb1, Chst1, Chst11, Chst4, Ciart, Clcn1, Cldn12, Cldn2, Clec11a, Clec18a, Clic3,
Clptm1l, Cltc, Cnga2, Cnksr2, Cnot6l, Cntnap3, Cntnap4, Col20a1, Cops7b, Coq10b, Cplane2, Cplx1, Cplx2, Cplx3, Cpne5, Cpne9, Crabp2, Cracdl, Crhbp, Crip2, Cry2, Csnk1g3, Ctdspl2, Ctnnd1, Ctxn1,
Cul3, Cux1, Cx3cl1, Cxadr, Cyb5b, Dab1, Daglb, Dcaf10, Dcbld2, Dclk1, Dcst1, Ddi2, Ddit4l, Ddx19b, Dek, Dennd5b, Desi1, Dgat2l6, Dgkb, Dgkz, Dhcr24, Dhcr7, Dhrs3, Diaph2, Dio2,
Diras2, Dkkl1, Dlgap1, Dnajc21, Dnajc5, Dpp10, Dpy19l1, Drc3, Drd1, Drd2, Dusp1, Dusp14, Dusp18, Dusp7, Dync2h1, Dzank1, Ecrg4, Ednrb, Efhd2, Egr1, Egr2, Eif4e2, Eif5a2, Elavl1, Elmo2,
Elovl4, Emc7, Enc1, Endou, Eno2, Epb41l5, Ephx1, Erbin, Erc2, Erf, Esrrg, Etnk2, Etv3, F5, Fa2h, Fads1, Fam168b, Fam171b, Fam43a, Fam81a, Farp1, Farp2, Fat3, Fbln5, Fbxo33,
Fbxw7, Fdft1, Fermt2, Fgf12, Fgf3, Fgf9, Fmn1, Fnbp1, Fndc8, Folr1, Fos, Fosl2, Foxred2, Fst, Fut8, Fxyd1, Fzd3, Gabra1, Gabrb2, Gabrd, Gad1, Gadd45b, Galntl6, Gas2l2, Gcnt4,
Gdap2, Gdpd5, Gfra2, Ghitm, Gimap6, Gja1, Gjb2, Gjd2, Glrb, Glrx2, Glt8d2, Glul, Gnao1, Golt1a, Gpam, Gpcpd1, Gpd1, Gpm6b, Gpr137c, Gpr153, Gpr158, Gpr6, Gpr83, Grb2, Grm2,
Grm3, Grm4, Gsg1l, Gsk3b, Gstm2, Gucy1a1, Gxylt1, Habp4, Hapln1, Hapln4, Hecw2, Herc6, Hey1, Hhatl, Higd1a, Hipk3, Hipk4, Hjv, Hlf, Hmgb3, Hmgcr, Hnrnpd, Homer2, Hook3, Hpca,
Hpn, Hrc, Hrh2, Hsd17b7, Hspa14, Htr4, Htt, Idi1-ps1, Ier3, Igfbp5, Igfn1, Igsf9b, Il33, Inf2, Inhba, Insig1, Insyn2a, Ints7, Ipcef1, Itga9, Itpka, Jade1, Josd1, Jsrp1, Kalrn,
Kcna1, Kcna2, Kcnab1, Kcnab3, Kcnb1, Kcnb2, Kcnc1, Kcnc3, Kcne2, Kcnh1, Kcnh4, Kcnh5, Kcnh7, Kcnip2, Kcnip3, Kcnj10, Kcnj13, Kcnj9, Kcnma1, Kcnq5, Kctd1, Kctd15, Kctd16, Kctd6, Kdm7a,
Kif5c, Kl, Klf10, Kpna3, Kpnb1, Kras, Krt20, Krt80, Lamp5, Large1, Lbp, Ldhb, Lgi2, Lgi4, Lgr6, Lingo1, Lmbrd2, Loxl2, Lpgat1, Lrba, Lrrc10b, Lrrc32, Lrrc34, Lrriq1, Lrtm2,
Lsm12, Lsp1, Ltbp2, Luzp2, Ly6d, Lynx1, Lztfl1, Maco1, Mal, Man1a2, Map3k14, Map3k3, Map6d1, Mapk1, Mapk10, Mapk12, Mapk4, Mapk6, Mapk8, Mapk9, Mas1, Mat2b, Mchr1, Mdfic2, Med14,
Medag, Megf11, Mei1, Melk, Mfap3l, Mindy2, Mknk2, Mmp17, Mocos, Mosmo, Mpp3, Mpzl2, Msantd1, Mslnl, Msmo1, Mtpn, Mtus2, Mvd, Mxd1, Mxra7, Mybpc3, Myh7, Myl4, Mylk3, Myo5c,
Mysm1, Naa30, Naf1, Nap1l1, Napa, Nat8l, Nbl1, Ncan, Ndrg2, Ndrg3, Necab2, Necab3, Nefh, Nefm, Nell1, Neto2, Neu2, Nexn, Nfe2l1, Nfx1, Ngef, Niban3, Nlk, Nol10, Nop58,
Nos1ap, Nptn, Nptx2, Npy, Nr4a2, Nrcam, Nrg3, Nrip3, Nrn1, Nrn1l, Nrxn3, Nsdhl, Nsg1, Nt5dc3, Ntm, Nxnl1, Obscn, Odad2, Odf4, Olfm1, Opcml, Oprd1, Orc2, Osbp, Osbpl8,
Oscar, Otof, Otop2, Otud3, P3h2, Pacsin1, Pacsin2, Pak1, Pak5, Pak6, Pamr1, Pank3, Parva, Pcbp3, Pcdhac1, Pcdhb17, Pcdhgc5, Pcp4, Pcsk2, Pcsk9, Pde10a, Pde1b, Pde5a, Pde7b, Pde8a,
Pde8b, Pdp1, Pdpk1, Pdyn, Pdzd8, Penk, Per3, Pex5l, Pgr, Phkg1, Phtf2, Pianp, Pik3ca, Pik3r3, Pip5k1b, Pitpna, Pitpnc1, Pja2, Pkd2l1, Pkn2, Pknox2, Pla2g7, Plcb1, Plcb4, Plcxd2,
Plekha2, Plekho1, Plekho2, Plk2, Plk5, Plp1, Plpp3, Plxdc1, Pmepa1, Pmp22, Pnkd, Pofut4, Poln, Pou2f2, Ppargc1a, Ppargc1b, Ppfia4, Ppig, Ppm1l, Ppme1, Ppp1cb, Ppp1r1a, Ppp1r1b, Ppp1r9a, Ppp3ca,
Ppp3r1, Ppp4r4, Pradc1, Prcd, Prkar1b, Prkar2a, Prkca, Prkcb, Prmt8, Prrt2, Prss22, Prss23, Psip1, Psors1c2, Ptcd1, Ptch1, Ptch2, Ptgfrn, Ptgr2, Ptgs2, Ptms, Ptn, Ptpn7, Ptprd, Ptprt,
R3hdm1, Rab10, Rab3c, Rab6b, Ranbp2, Rap1gds1, Rasd2, Rasgef1b, Rasgrf2, Rasgrp1, Rasl11b, Rassf3, Rbbp7, Rbfox1, Rbfox3, Rbm20, Rcan2, Reep1, Reln, Rflnb, Rfx7, Rgs20, Rgs4, Rgs7, Rgs7bp,
Rgs8, Rgs9, Rhobtb2, Rhoq, Rmnd5a, Rnf115, Rnf139, Rph3a, Rragd, Rspo1, Rtl1, Rtn4r, Ryr1, S100pbp, S1pr1, Sall2, Samd8, Sbk3, Sbno1, Sc5d, Scamp1, Scara5, Scg2, Scn1a, Scn1b,
Scn4b, Scube1, Scyl2, Sdcbp2, Sdf4, Sec14l1, Sec61a1, Sec63, Selenoi, Sema3f, Sema4a, Sema5a, Sema7a, Senp2, Septin11, Septin3, Septin5, Septin7, Serpini1, Sertad1, Sesn2, Setd2, Sfxn5, Sgtb, Sh3bgrl2,
Sh3rf2, Shisa4, Shroom2, Sik1, Sipa1l1, Skil, Slc16a1, Slc16a6, Slc16a7, Slc1a2, Slc1a3, Slc23a2, Slc23a3, Slc24a2, Slc24a4, Slc25a41, Slc28a1, Slc30a1, Slc31a1, Slc39a10, Slc4a11, Slc4a4, Slc4a5, Slc6a1, Slc6a11,
Slc6a17, Slc6a3, Slc7a11, Slco1c1, Slco2a1, Slmap, Smarcd1, Smim41, Snai3, Snap25, Sntb2, Socs4, Sorbs2, Sorcs3, Sparcl1, Spats2, Spcs3, Spo11, Spty2d1, Sqle, Srxn1, Ssc5d, Ssr1, St3gal5, St6galnac3,
St8sia1, St8sia2, Stac2, Stard4, Stard8, Stk32c, Stk35, Stx1b, Stxbp1, Stxbp5l, Stxbp6, Sun1, Sun2, Susd2, Sv2b, Syne1, Synj2bp, Synpo, Synpr, Syt1, Syt11, Syt12, Syt2, Sytl1, Sytl5,
Taf1d, Tafa1, Tagln2, Tbc1d2, Tbc1d30, Tbc1d8, Tbl1xr1, Tcap, Tcf19, Tcf7, Tef, Tenm4, Tfdp1, Tfrc, Them6, Timp3, Tlcd4, Tm6sf1, Tm9sf4, Tmem127, Tmem128, Tmem132d, Tmem141, Tmem14a, Tmem170b,
Tmem184c, Tmem210, Tmem232, Tmem47, Tmem64, Tmem72, Tmem97, Tmod1, Tmprss6, Tmtc1, Tmx4, Tnfrsf10b, Tnnc1, Tnnt1, Tomm20, Tppp, Tpr, Treml1, Trim37, Trim44, Trim54, Trim59, Trmt9b, Tsnax, Tspan11,
Tspan2, Tspan5, Tspan7, Tspan9, Tspyl5, Ttc3, Ttc39b, Ttl, Ttll11, Ttll7, Ttpal, Ttr, Ttyh1, Tuba8, Tyro3, Ubash3b, Ube2f, Ube2g1, Ube2n, Ubn2, Ubtf, Ubxn2a, Uck2, Ugcg, Unc13d,
Upb1, Urb2, Usp2, Usp42, Usp46, Uts2, Uxs1, Vamp1, Vamp2, Vdac1, Vgll4, Vhl, Vip, Vmp1, Vsig2, Vsnl1, Wdr26, Wfikkn1, Wfs1, Wif1, Wnk4, Wnt10b, Wnt9a, Wwp1, Ypel2,
Ypel5, Ywhab, Ywhah, Ywhaz, Zbtb1, Zbtb37, Zbtb9, Zdhhc6, Zdhhc9, Zfyve28, Zkscan1, Zmat4, Zranb1, Zswim5
